Prdm16 DEPLETION mouse GSE35011 sample 487
Mus musculus, Enrichr library Gene Perturbations from GEO

Study: GSE35011
Set type: genes differentially expressed after knockdown, knockout, mutation or overexpression of the named gene
Resource: http://www.ncbi.nlm.nih.gov/geo/

Up-regulated or higher (260):
3930401B19Rik, Nme2, Tuba1b, Vim, Tmem45a, Snx3, Tspan4, Rrm2, Sumo2, Csf1, Efemp2, Cnn1, Tm4sf1, Ch25h, Pgam1, Loxl1, E430024C06RIK, Eef1g, Col6a3, Kpna2, Rps5, Actn1, Oat, P4hb, Ccnd2,
Acta1, Anxa2, LOC630855, Pgk1, Serpinb6a, Pcolce, Rps16-ps2, Ostc, Anxa5, S100a6, Tfpi2, Tpm4, LOC100503055, Loxl2, LOC100504949, Pakap, Asns, Errfi1, Mmp2, Rsu1, Palld, Calr, Ssr3, Gadd45g, Uba52,
Fam162a, Rpl3, Arpc2, Rpsa, Rnf149, Nr4a1, Spp1, Tceal8, Gm5805, Actb, Ckap4, Pfn1, Eno1, Ctsh, Rpl14-ps1, Gpi1, Rpl10, Flnb, Esd, Flna, Rbm3, Gars1, Inhba, Rps17, Ranbp1,
Tpm1, Cks2, Fbn1, Pkd2, C1qbp, Tcp1, Msn, Eno1b, Hmgb1, Slc39a6, Tmsb4x, Pcna, Mif, Pkm, Rnase4, Prl2c2, Ybx3, Aebp1, Nars1, Hsp90aa1, Rps18-ps6, Nap1l1, Myl9, Wnk1, Eif3f,
Vcan, Cnn2, Morf4l2, Laptm4a, Ccl8, Actg1, Grem2, Rarres2, Col3a1, Serpinb2, Thy1, Col5a2, Ptx3, Rbbp7, Hspb1, Prg4, P4ha2, Akap12, Rpl26, Ran, Cnn3, Eif4a2, Has2, Gm8225, Rps6-ps2,
Crlf1, Dstn, Thbd, Mfap5, Ptgs2, Phlda1, Gm16374, Clic1, Serpinh1, Ptma, Hsp90b1, Sec13, Cct6a, Fbln2, Ppib, Birc5, Rpl38, Sdc1, Rps2, Il1rl1, H2az1, Plat, Tagln2, Tpt1, Dynll1,
Rps26, Rpl8, Saa3, Kdelr3, Abcc1, Gapdh, Ybx1, Tubb6, Erdr1x, Timp1, Fxyd5, Actn4, Golga7, Mtpn, Loxl3, Rplp0, Rpl4, Serpine1, Lgals1, Thbs2, Ifit1, Anln, Ywhah, Tpm2, Slbp,
Cald1, Cct7, Col5a1, Arpc5, Myadm, Niban2, Fkbp1a, Rplp1, Calu, Tnc, Tubb5, Septin7, Col4a1, Ptges3, Tfdp1, 1200015M12Rik, Golim4, Manf, Npm1, Clptm1l, Ube2c, Rpl34, Ifi205, LOC100044627, Ppia,
Mt2, Olfml3, Gm6788, Slc2a1, Rpl7a, H2ac23, Rps6-ps4, Il6, Col1a1, Cdk1, Hsp90ab1, Impdh2, Adam9, Rrbp1, Plpp3, Pla1a, Pdpn, Ifitm3, Fstl1, Acta2, Basp1, Nop56, Copa, Dcn, Sparc,
Sh3bgrl3, Gm10268, Col1a2, Cd44, Anp32b, Rcn1, Mmp14, Dek, Gm13430, Rps3, Sfr1, GM19420, Rps8, Fkbp10, Cct5, Rpl35, Rpl28, Ugdh, Myh9, Gm16409, Srm, Eif2s2, Abracl, Eif5, Plac8,
Ccl5, Metrnl, Pdia3, Mmp3, Rps3a1, Serpinb1a, Ahcyl1, Rpn1, Ext1, 1200016E24RIK

Down-regulated or lower (340):
Idh1, Ndufv1, Oaz1, Gyg1, Acaa2, H4c8, Mgst1, Mpc2, Ifi27l2a, Ndufa12, LOC100503721, Bst2, Ddx3x, Timm8b, Hebp1, Pnpla8, Prxl2b, Aldh6a1, Dld, Nabp1, Ly6c1, Retn, Rnaset2a, Higd2a, Emc2,
Lgals3, Mmp12, Acat1, Apoe, Ndufs3, Decr1, Sdha, Rpl39l, Cox14, Acox1, Chchd2, Cox5b, Cox6a1, Sorbs1, Adig, Cdo1, Prnp, Abca1, Gng5, S100a4, Ndufs5, Gpx1, Atp5f1a, Pdhb, Aco2,
Sqstm1, Grina, Fh1, Psme1, Uqcrb, Acadm, Lilrb4a, Rgs2, Cat, Acadl, Nsdhl, Mrpl30, Ca3, Lamtor1, Gm10221, Romo1, Gsn, Ndufv3, Nnmt, Ak2, Lmo4, Ndufb9, GM3601, Cox5a, Bcap31,
Aoc3, Bscl2, Cmpk1, Ctsd, Acss2, Ell2, Psme2, Uqcr11, Atp5mk, Plaat3, Apod, Cycs, Atp5pf, Cox7a2, Pebp1, Mgp, Reep5, Msmo1, Irs1, H2-L, Plod2, Cox6c, Hmgcs1, Serping1, Atp5f1b,
Mpc1, Pnpla2, H2-T22, Ndufc1, Clec2d, Cops9, Psmb9, Ndufa1, Cstb, Psma5, Dbi, Gm2a, H2-T23, Higd1c, Ctsb, Mgll, Pcca, Ndufc2, Atp5me, Pomp, Lyz1, Chchd2l2, Tkt, Ctsl, Ndufa9,
Cav2, Aldh1a7, Tmem147, Btg1, Cyb5a, Echdc1, Scd2, G0s2, Cdkn2c, Mdh1, Nptn, Rpl39, Nudt7, Vti1b, Ndufa3, Pank3, C9orf72, Ndufa13, Lamp1, Sc5d, Ap3s1, Acat2, Ndufa7, Pdha1, Dnajc15,
Selenop, Elovl5, Ormdl3, Dram1, Ubd, Dhrs7, H2-Q7, Tspan3, Cd36, Steap4, Ghr, Ndufab1, Hibadh, Hacd2, Qdpr, Lgalsl, Fasn, G6pdx, Tspo, Uqcrh, Edf1, Oxct1, Rgcc, Atp5mf, Psap,
Fxyd1, Hexa, Rras, Acaa1b, Cyp2f2, Sptssa, Prdx3, Bkgd, Tuba1a, Cd1d1, Gm4076, Cebpa, Mknk2, Ndufa6, Cbr2, Hsd17b12, Atp5pd, Sdhb, Igfbp6, Orm1, Lpgat1, Coxfa4, Wfdc21, Dgat2, Cox8a,
Abhd5, Ndufb11, Uqcrc2, Ltc4s, Sh3bgrl, Sncg, Ctss, C4b, Iscu, Cox19, Chchd10, Gas6, Adipoq, Gpam, Lpcat3, Acsl1, Slc25a3, Psmb5, Ogn, Atp5po, Eci1, Mccc1, Adh1, Ndufb3, Mup7,
Uqcr10, Fah, Mtch2, Ccn5, Phlda3, Adipor2, Cidec, Cs, Gstz1, Ndufs7, Chpt1, Ginm1, Scp2, H2ac18, Mrpl39, Atp5f1e, Lyz2, Ndufb4, Ephx2, Pcolce2, BC094435, AW112010, H3f3a, H4c3, Gm3150,
Ndufa2, Hsd17b4, Ech1, Tecr, Uqcrfs1, Psmb8, Mrpl27, Mrps6, Msrb1, H3f5, Gcsh, Idh3g, Etfb, Gpd1, Sod2, Glul, Taldo1, Cfd, Igf1, Acly, Fabp5, Mcfd2, Ndufs8, Rbp4, Lrrc58,
Ppp2r5a, Acad11, Thrsp, Lpl, Fdps, Calm2, Cox6b1, Hsbp1, Atp6v0e, MARC2, Pgd, C3, H2-Q6, Apoc1, Dpt, Mrpl12, Ndufv2, Cd302, Slc16a1, Cst3, Ghitm, Tob1, Suclg1, Ndufs2, Cyb5b,
Pparg, Thbs1, Lgals3bp, Tlcd2, Lrg1, Plin2, Tpi1, Atp5f1c, Etfa, Npc2, Ndufb6, Tgm2, Arxes1, Aco1, Mmd, Fabp4, Pdcd4, Idh3b, Ndufb8, Tax1bp3, Cavin2, Pabpc1, Echs1, Gpx4, Mrps14,
Grb14, Sucla2, Srebf1, Me1, Hadhb, Hadh, Ndufb5, Dazap2, Cox4i1, Cav1, Nme1, S100a10, Cyc1, Ndufs6, Arxes2
